Gene set: CRCGN013_HEPG2_24H:C22
Species: Homo sapiens
Database: Harmonizome dataset Carcinogenome Chemical Perturbation Carcinogenicity Signatures
Description: mitoxantrone 2.5 um perturbation at 24 h in HEPG2 (Carcinogenome)
Set type: small molecule perturbation
Association: gene-small molecule perturbation associations by differential expression of gene following small molecule perturbation
Measurement: gene expression by L1000 assay

Increased expression (1000):
ABHD4, BLCAP, INPP1, PPP1R13B, MCOLN1, H2BC21, LRP10, H2BC12, CXCR4, TIMP2, NOTCH1, FOS, UBE2L6, DDB2, P4HA2, PTPN6, KHDC4, PMAIP1, GPC1, GADD45A, LSR, SOX2, CTSL, TENT4A, CIAO3,
EGR1, CCDC92, PRKCQ, EED, CDPF1, FOSL1, IFNAR1, MMP2, C2CD2L, ZNF362, IGFBP3, TESK1, FUT1, GNAI1, ARL4C, POLD4, EDN1, SOCS2, IL1B, CHAC1, RBM41, OSER1, HERC6, P4HTM, ITFG1,
MUC1, MYLIP, SGCB, CTSD, GADD45B, TEX14, TRAPPC6A, UBQLN2, CPSF4, CGRRF1, DUSP14, SLC27A3, CD52, SLCO3A1, FZD1, H1-2, CEBPZ, FAABTP, STK10, EDN2, PIK3CA, DBF4B, PLA2G4A, PTK2B, GABRE,
PIGT, NFKBIE, PIK3R3, ZBTB3, ZNF34, PRKX, FGFR2, ROBO3, RAI2, DRD1, ALOX15B, EZH2, HTRA1, MLLT11, ICAM5, SCPEP1, ADGRG1, AMOTL2, CHRNA10, LRAT, CAMK1D, FOXJ3, ZFP36, THSD4, LGMN,
ADAMTSL2, CDK5R1, SLC2A11, SCN4A, BTG3, ATP6V1B1, VEZT, GNAT2, TRIM45, TOR1A, FRS2, NR1H2, PLA2G15, BCAS2, ZKSCAN4, TUBB6, SMAD3, PPP1R14D, EMC10, AIPL1, RNF139, IER5, DYRK3, PIK3IP1, CDC42EP3,
KCNJ2, MMP24OS, CXXC4, ZNF440, EPHA3, GPR87, CCDC144A, TSC22D3, TXNL4B, CYSLTR1, PLK3, PRMT8, C5AR2, PCSK2, TERF2IP, HOXC13, MMAB, LRPAP1, CCRL2, LPAR3, THSD1, DCAF4, CEBPD, TAS2R10, TAF1C,
CACNA2D1, ZNF79, PRR15L, GNAT1, POU4F3, ZNF623, MBTD1, FEZF2, PLP2, YPEL5, TMEM156, HPSE, HSPB3, COLEC10, CLIC5, RGS16, MAGEA8, IMPG2, DNAJC28, TRIM62, USP53, LPAR2, ZBED2, ZNF334, CALCR,
ZBTB43, BACE2, SMIM40, TAS2R9, PHAF1, AIRIM, HLA-E, KRT32, MAN2B1, SEMA3E, TRIM11, UBE2Q1, GPATCH2L, RAB11FIP2, GFOD1, FZD10, ZNF500, TLR3, SFTPB, CAPN1, H1-5, TSPYL2, OTUD7B, CCR6, ADAMTS8,
SLFN12, FABP2, UNC13A, RTL8A, ERVMER34-1, CYP4F11, KIAA0408, LRRC8E, NKRF, DGKA, H2BC14, H2BC17, CRX, GNGT1, TBX5, DGKB, TSPAN3, COL4A6, LUC7L, TP53, ADAMTS20, H2AC25, TGFB3, H2BC9, CCNA1,
PEDS1, DFFA, LOC102724023, CSF3, HTR2C, IPO13, TRIM22, MRPL33, LYN, HUNK, SRPK3, IL26, PHF20L1, AP4E1, GPR18, LIN37, CD40, EDN3, KLHL36, ACVR2A, ULK1, RIPK1, PSG2, ETS1, CYP11B2,
NPHP1, RORB, TAAR2, DNMT3A, PRKCD, ZNF257, ARID5B, SPOCK3, TMEM212, TRIM38, ADAM30, MSLN, CSRNP2, DMTF1, THAP10, SERINC1, CABP2, ARMCX5-GPRASP2, DPF1, PBX1, E4F1, OPRD1, ZNF157, GUCY1A2, APOBR,
TNFRSF10D, EMSY, EXOC6B, WRNIP1, NDUFAF5, TSGA10, ZNF557, EPAS1, OR2B6, KDM3A, MAU2, H2BC3, GNRH1, LY6G5C, PRAF2, VPS28, NUAK2, PSMB8, TRIM49B, FAM246A, FASTKD5, TEP1, MOCS1, SCD5, KDM6B,
TAS2R3, CCNL1, SDC3, GJB5, H2AC19, CAMSAP2, SNAI2, ZNF345, XCL1, CYP4B1, SPIN2A, CCDC121, ATG16L1, GPR25, SNX13, SLC4A5, RBBP6, TIGD6, DDR1, IMPG1, GALR1, NIPAL3, PTPRS, VN1R1, SCGB2A1,
ELF4, TPBG, SOX14, CIRSR, MYF5, PRDM9, PLA2G7, HOXD3, CACNA1C, DGKE, PI4K2A, PTPRK, TCEANC2, GCNT4, SLC29A3, KCNAB1, DUSP11, OR12D3, ZFR2, CEL, CEP15, GPR85, GOLT1B, HLA-B, KCNB1,
SYCP1, ZNF16, CD200R1, MSI1, ZNF44, POLH, CDH8, TFAP2A, USP7, DUSP6, ZSCAN26, SPTLC3, NCF2, MAMLD1, MAGEA11, TEAD3, BEST2, IL37, PAF1, KRTAP2-3, ZNF471, RNLS, CCL3L3, KNL1, ABCG1,
PTPRF, RPL10A, TCEA2, VPS35L, SYNPO2, SESN1, CPLX3, WDR5B, BTC, ALAS1, CNKSR2, CDH6, MECOM, TMC7, GABRR1, SH3BP5, NOPCHAP1, NEU2, OR7A10, PRKAG2, CD9, ZNF613, SPANXB1, AMELY, H2AC6,
TRIM46, ARHGAP25, SPSB1, H2BC4, MAGI2, STON1, PDE6H, NPDC1, PPP1R10, GEMIN8, RIC3, NIT1, CNKSR1, HSPB1, KCNH6, PMCH, ULBP2, HOXD11, PCDHA9, SUN1, MAGEB3, CYP27B1, TERT, UNC5C, TNIP1,
OR2B2, ERCC5, LAMB4, GP6, IGF1, HEXA, CLCN4, IL11, GAA, SDF2, CDKL1, CCDC71, RRH, OLFML2A, TAS2R7, LOC102725023, LAMA5, COL4A1, TSC2, IFT38, GJA9, ZNF407, IL9, DLK2, SULF1,
NR5A1, NOX3, BFSP1, OPN1MW3, AP1G2, LDOC1, IFNA5, FGF12, KLHL1, CYB561, ATF3, MLNR, IL3, PNRC1, RIMBP2, ARC, TEX12, ACKR3, SLC52A1, PARP11, FSCN2, XRCC2, ZNF12, FLT4, DNAJB5,
ZNF467, CYP11B1, NXPH4, ZNF322, EMC3, SH2D3A, PSG5, ACOXL, ROM1, PCDHGA11, EPN2, XPNPEP3, IRF9, PTCD2, SEMA3D, SKIL, IFT54, CTAGE1, MAGEB4, SCRN3, PRCP, EXT1, EFR3B, LHCGR, RAD21L1,
BAMBI, AICDA, ARMCX4, KCNS3, TMEM59, CCDC57, HES2, ZNF749, FKRP, FGF5, ADRA2C, ADAM17, GHR, ARPC2, TNFSF9, PCDH8, RTN2, GHRH, CRMP1, ZNF674, ZNF80, TEF, IFNW1, CD44, POU3F4,
ZNF155, IFT70A, HCN4, BTG1, NTRK1, ADRA1A, KRTAP9-9, CYP39A1, HLA-F, KLRC4, BRINP1, QPCTL, HPCAL1, JAG1, HTR3B, IL23A, DLX5, UBE2A, ZNF81, DCAF13, KRT86, MAP1LC3C, SYTL2, CLEC1B, TBC1D22B,
CHP2, GRAPL, SLAMF1, PLXNB1, CLCA4, SSX1, KRT12, DIAPH3, GAS6, RALA, MDM2, COL4A3, CTNND1, ADAM2, KDM6A, STX4, CHD8, TBXA2R, MYOZ3, SLC26A4, TMSB10, CMKLR2, CLN8, RND1, WLS,
ZNF14, CRYBB1, BBS10, ACYP2, HSPBAP1, SLC15A3, SCIN, BUB1B, ASTE1, HRH4, USP27X, TAS2R8, PDE6C, MMRN2, TAS2R16, CYTH2, H2BC6, CCDC28A, H2BC11, MAD2L1BP, ENTPD2, SLC5A4, KIRREL1, CRHBP, DSTYK,
SSBP2, RAB11FIP1, ATG10, SLC25A30, METTL25B, GRIK4, REL, SLC10A3, G6PC2, TSPAN12, SEMA3F, TGFB2, IFT22, TGFB1I1, ZNF214, MSH4, TUSC3, JPH3, SIRT4, EPX, ZNF816, THNSL1, ALDH7A1, FRRS1L, ZNF132,
TMSB4Y, MC3R, ZNF235, KIFBP, CAB39L, ELOB, PPL, ELOA2, ZNF682, SPACA1, GTF2F1, DEFB126, POU2F3, GLRA1, PNKD, RPS6KA6, DAGLA, GNG11, ZNF75D, PCDHA2, LGALS12, RNF17, BEX4, PHC3, SFRP5,
B3GALT1, VPS16, KCNA4, SDK2, GPR45, MVP, RGL2, PTPN1, CYP26A1, CNTNAP3B, CRISP1, TACR2, NR2C2, ADRA1B, GTF2B, CSNK1G1, HSFX2, MCCC1, ZNG1A, ITGB1, KDM5A, SLC30A4, COQ8B, TAF2, CPLANE1,
ZC3H12A, PNMA3, NAB2, RAI14, CALHM2, ICAM4, NME8, MAF, ASIC3, NT5E, EMP1, PTPN4, EDA, ANKRA2, ROGDI, PSG4, RABEP2, RSF1, CHIC2, PDE5A, MMP27, ITFG2, S100G, HSD3B2, CBL,
CDH22, CDIP1, PERP, OCM2, NR0B1, CDH9, RPRM, PRRG2, JCAD, PLEC, DEFA5, ACE, HPCAL4, ZBTB48, ZNF195, STEEP1, ADAM15, ABCB6, PTPRU, CEP41, TRO, FSHR, PTK2, MSR1, KDR,
VHL, FOXO1, EGLN3, SCN11A, DCSTAMP, FAIM, TIMP1, PACSIN1, AMIGO2, HTR6, ZBP1, IQSEC3, PPM1D, CUL3, ISYNA1, DNAJA3, KIAA0040, SLC27A6, ADAM7, SMURF1, MATN2, PRKG1, TANC2, ZNF335, PSORS1C1,
RHBDF1, SLC6A5, KANSL2, GRM8, PTPN14, ZNF225, GABRD, ONECUT1, VSX1, IL4R, THPO, NMU, RND3, ST14, FGF20, LRRTM4, TAF7L, ZNF337, EDDM3A, NMBR, SIGLEC6, ADGRD2, MTMR1, CAPN11, BACE1,
MYCL, RNF25, F11R, LMO3, IFNA8, ACTL8, ADAMTS12, GCM2, TRPV5, SYP, OR2J2, DTX4, ZNF343, VGLL3, DYNC1I1, EPHA7, DBT, ADAM18, PPARD, LY6H, CFLAR, PCDH11X, CNTNAP2, ZBED5, SCN3A,
CHRNB4, HOXD12, ADAMTS6, GPR75, EPB41L5, GMFG, DOK7, GLRA3, EFNB1, SMPDL3B, ABCA1, UCP1, CLCA1, MON1B, PDE6A, TINF2, CD22, NHERF2, CHST4, CYTH3, ABCC1, ZNF331, CROT, VAX2, TP53AIP1,
GK2, SPSB3, ZNF514, POU6F1, AGTR2, MID2, TP53I3, HLA-A, TNFSF15, HLA-C, SNIP1, RIPK4, TIGAR, PBOV1, HRK, TUBAL3, HID1, ACKR5, ADGRF5, TCF15, TBC1D17, FLT1, CPM, SIX3, WBP4,
HOXD9, LTA, KRT81, CNIH4, KIR3DL1, NTF3, ZNF574, ZNF549, CRLF2, CES1, PSG7, HOXD1, PAOX, PLCL1, NVL, MROH9, GABRA4, PURG, PAPOLB, TACSTD2, EMX2, ANO2, EMP2, ISCU, KLHL27,
S100A13, MICALL2, ARHGAP8, PLA2G2F, TEX13A, HOXA3, DNAH2, DDX47, PSG6, FOXD2, ATP1B4, THBS3, CELSR1, SLC46A3, ZNF141, GFRA2, ZSCAN16, FAM131B, MTMR7, DNAJB4, TRPC6, TBX1, SLC6A16, YIPF3, CFAP43,
MYCT1, FCN2, CCL7, ERGIC3, OR7C2, ZNF133, CCNT1, HOXA2, TAPBP, NABP1, NSUN3, ZXDB, ECM1, TP63, ETV3, PCK1, IL10RB, ID2, FBXL6, EDDM3B, NHLH2, RAD52, PTGS2, PHTF1, LRIT1,
PLA2G4C, HSPA1A, FAM153A, CDX2, MYO3A, TRPC5, ZNF254, KCND1, IL1RAPL2, MRE11, LOC124906741, SLITRK2, CCT8L2, HTR1E, IL2, DAPP1, GM2A, LOC124906280, IL17F, JAM2, UST, MCF2L2, AMELX, MEST, STARD5,
TRHR, MICA, GPRC5D, COL7A1, FASLG, EHD2, RFPL1, SLC6A9, NSUN7, NRDE2, KCNA10, ZBTB7A, TEX2, GTPBP10, FBN2, YJU2B, FBXO22, GABRQ, ALDH3A2, MACO1, EXD3, ADRB1, ESR2, SBDS, GUCA2B,
SORCS3, TLX1, ZNF276, AGBL3, CFAP68, MAFF, PHLDA3, KCNJ14, KCNJ5, EXO5, JRK, MEP1B, ZNF208, PRKACG, RAB21, PPARGC1B, SST, FGF18, ELL2, FRMD4A, MAGIX, MAPK8, RARB, WNT11, GAD1

Decreased expression (630):
LBR, PSMG1, ETFB, MYC, MELK, PYCR1, SLC25A13, HMGA2, TIMM9, SACM1L, ENOPH1, LSM6, PCCB, MRPL12, CDC20, CEBPA, LDHD, POLE2, C5, CCNA2, PCBD1, VAT1, PARP1, PYGL, LYPLA1,
G3BP1, TATDN2, EIF4EBP1, PLK1, UBE3C, LPGAT1, AARS1, STUB1, ANXA7, POLR2I, RPS4Y1, UGDH, PLEKHJ1, TCERG1, B4GAT1, CLTC, CNDP2, ARFIP2, STMN1, TOP2A, PAFAH1B3, AMDHD2, TCTN1, THAP11, TRAPPC3,
MRPS2, BCL7B, SLC35F2, DHRS7, PECR, ABCE1, CHEK2, MRPS16, NUP85, GTF2E2, PPP2R3C, WDR7, SUV39H1, ERO1A, RPIA, PGM1, MYBL2, CHMP6, IFRD2, IDE, TLCD3A, PLS1, DCK, GLOD4, PKIG,
CCNB2, NCK2, POLR1A, IARS2, LOC124907782, C2CD5, DNM1L, TRAK2, SNX6, PXMP2, NIPSNAP1, BLMH, LAGE3, ELAVL1, HMGCS1, CDK4, HACD3, NNT, AP1AR, RBBP4, DAZAP1, SOAT2, TPM1, HEATR1, QDPR,
NENF, MNAT1, EPRS1, IBTK, POLA1, RHOT1, CDK1, VDAC1, XPOT, RFC2, LYPLA1-TCEA1, CCT7, SATB1, UCHL5, GMDS, RBM14-RBM4, CHEK1, MARCKSL1, ACOT9, TMEM97, XPNPEP1, NFIL3, GAR1, SCCPDH, XPO1,
DCTD, NARS1, SRMS, GOLGA3, RUVBL1, FBXO7, ARF5, PEBP1, EPB41L2, GFPT1, SLC25A10, DCPS, CASC3, MCUR1, TTC27, RRP1B, YKT6, DLGAP5, MPZL1, STOML2, PAICS, PTPN12, MAP4K4, BAHCC1, GALE,
MTHFD1, PGAM4, GOLPH3, TM9SF3, TTLL12, PMPCA, BNIP3, CHPT1, APOO, AFG3L2, LARP1, CBX3, DAG1, DCXR, DHFR, U2SURP, ABL1, CCT6A, AKR7A2, APPL1, MAD2L1, HS2ST1, MTA1, RTRAF, TAF15,
DNPH1, COPZ1, TUBG1, DHX29, ENDOG, TRIP13, HDAC2, CHI3L2, STYXL1, CHAF1B, WASF3, GRSF1, TCN1, FYN, MRPL23, HMOX1, KIF15, MIS18A, MRPL19, SKIC8, LMNB1, GMPPA, USP1, SNX10, NCK1,
NT5DC2, ATOX1, SLC5A6, PUS7, LYZ, PHB1, GCSH, SRSF9, PPIP5K2, FAM216A, ICAM3, SERPINC1, HEATR3, LRBA, PPARG, WDR18, PCDHB11, TIPIN, PCYT2, LARS1, GET1, MCM5, ASH2L, PHKB, PTBP1,
YARS1, CERS1, PTP4A2, SNF8, MRPS30, ARPC1A, PAXIP1, NEK4, MEX3D, PEPD, SERPINA3, ATP6V1D, MAP3K4, FABP5, FKBP3, TACC3, ANKRD27, GFUS, TMPO, NPR2, SORD, PSMD10, HNRNPA2B1, TRAPPC8, SLC66A2,
PDS5A, WASHC4, ERH, INTS3, MAP4, SLC2A6, RPS6KC1, GPS1, MGA, CCP110, FER, ASF1B, PRPSAP1, GCAT, PFAS, SNUPN, CRLF3, WDR12, PSME3, ZMYM4, GAMT, GALK1, PRUNE1, PSIP1, LRRC20,
IFT81, LTF, SEC23A, RAB7A, ALG6, UNG, PSRC1, STX10, UROS, KHK, ODAM, PIP4K2A, IPO7, YWHAH, SLC27A5, MLLT10, OIP5, PHGDH, SNX17, SIAH2, BRCA1, NPLOC4, AZGP1, DNMT3B, SUZ12,
KDELR2, GLRX5, PACSIN2, VGLL4, AIMP1, MRPL3, CASP3, CDKN3, GTF2A2, HSD17B10, AHSG, ECHS1, GK, PSMB6, ADD1, SPG21, SMARCA4, USO1, HMMR, ILK, MUC7, BBOF1, ANKS1A, MRPS27, NADK,
RAP1GDS1, TIMM13, RIOX2, GNB1, VTI1B, QPRT, GPX4, ERBB3, POLR3D, PRH1, NELFB, GATM, EXOSC9, RNF187, MPHOSPH9, SMARCC1, ELP4, CHMP4B, ASGR1, SRRD, LSM2, MRPS7, CLIC4, ACOD1, PTGES3,
COLGALT1, JPT1, BNIP3L, ST6GALNAC2, TBC1D5, NUDCD3, PPM1H, TFDP1, FAAP100, NHP2, LRRC59, ZNF83, ZNF586, PRB2, SEC61A1, ANKRD17, PRMT3, DCP2, MRPL46, ZNF106, ATP7B, FN3KRP, SOBP, SEPHS1, SERPINF1,
APEH, RAI1, MRPL42, HIGD1A, MCRS1, NSF, SLC37A4, AGMAT, RITA1, CCT3, RAB8A, CLPX, RDH11, MAPK1IP1L, CENPA, CENPX, AHSA1, CTBP1, EXOC5, GMFB, HBQ1, BMAL2, SAA4, SEH1L, TRIB3,
IDH1, ZDHHC6, ATP5MC1, CHD1L, POLA2, SDAD1, ITIH2, EIF3B, TMEM147, NUP93, VRK2, CDC6, KIF4A, VPS35, TESC, NUP37, MRPL16, SLC16A6, PBK, PRDX1, HNRNPF, PRKDC, COG2, WDR82, LTBP1,
CPNE3, TYR, PPP1CA, CCT4, IMPA2, APOA2, PUM2, SERBP1, USP22, DBF4, NUP43, RUVBL2, CDK2AP1, CRYL1, MTHFD2, PRB3, LZTFL1, HNRNPM, NPM3, SEPTIN8, GARS1, RABEPK, S100P, S100B, SDF2L1,
DET1, PUF60, TTC38, LAS1L, LRRC40, S100A12, MSH2, CDK6, SUMF2, ALDOC, PLP1, PCBP1, IMPDH1, ASPSCR1, RGN, SPC25, TMX1, YIF1A, RSU1, ARL6IP4, AGPAT1, NQO2, VPS26A, LPO, CAPRIN1,
POLD1, PRB4, MRPL24, BLM, TDP1, CDC45, MED28, BPNT1, SLIRP, FAM114A1, HARS1, RNF14, SELL, URM1, HBZ, FDFT1, CNOT7, MED22, NUP133, CDC25B, LOC128031832, POLDIP2, REPS1, APTX, THG1L,
TIMCC, RBM28, ATF5, HAX1, MYLK, HAS2, ALDH18A1, COL9A3, RAB15, PSME1, NSD2, DPM2, MPST, CDCA3, RHOBTB1, KIF14, ATAD3A, LSM7, KIAA0586, GTPBP6, ZBTB35, MCAT, DCPH1, CEP170, HMGN1,
ZWILCH, CAPZA2, SPECC1L, HNRNPD, PLA2G2A, NMI, RTN3, NUP54, CLTA, PACSIN3, MAPK6, KIF13B, DONSON, TMED10, PMP2, SRSF3, MRPS17, VASH2, SERPIND1, R3HDM2, GNE, LAP3, FAM193A, ANP32E, FXN,
CENPS-CORT, SLC25A40, DHRS4, PIGN, DDX3Y, MDC1, SNRPF, NAE1, FBXL5, FECH, GMPPB, GPHN, NCAPG2, PIP4K2B, GINS2, RFC5, SLC25A20, MDH2, EPS15, USP14, CAMKK2, DLAT, ARF4, ANP32A, NCOA1,
SRBD1, SOX4, CBFB, KIF1B, PDCD5, MIA, AKR1B10, IDH3A, PSMD8, MKRN2, WDR43, GATD3, CENPU, MRS2, STAT5B, DTYMK, A1CF, PKLR, RIOX1, FAF1, CARM1, NUP205, PSMA3, ANG, PCM1,
DHTKD1, NFE2, CSTF3, FIRRM, SIRT3, ABHD10, UQCRC1, SMARCB1, ACSM2A, SLK, COPS6, HADH, AATF, BIRC5, DYNLL1, FLOT2, KIF11, GALNT1, TRMT61B, MTCH2, IQGAP2, CKAP5, SLC43A1, CCDC86, TMEM183A,
PA2G4, PSAT1, ST13, AURKA, MCM10
